Set: CPC007 VCAP 24H-BRD-K60870698-10.0
Species: Homo sapiens
Database: Enrichr library LINCS L1000 Chem Pert
Set type: genes differentially expressed after treatment with a drug or compound
Resource: https://clue.io/

Up-regulated or higher (231):
CHMP6, GRK6, ANP32A, CAPRIN1, RGS2, APBB2, ASIC2, ATP8A1, ZNF586, APPBP2, PTPN13, MPIG6B, SKIC2, ADCYAP1, PTGES, VWA7, CCDC59, LOC389906, ARHGAP33, BMP3, RAP1GAP, POLD4, LAMA1, ABCA1, SYNGR3,
ABCA4, JUN, ANKRA2, APOE, NRF1, TIMP2, ECHS1, AURKA, CAPN10, NPHP4, PGRMC1, DSTN, COL1A1, EIF1AX, AMDHD2, F11R, RNF34, RBM15B, KIF18B, ITGB6, INVS, SPAG7, ANO1, KIF2C, AASS,
VAMP2, CDHR1, PTK2B, PRCP, DSCR4, EGOT, ST3GAL6, FAIM, ACVR1, LAMB4, MEST, TMEM230, JPT2, REG1CP, FNDC11, ALOX5AP, BLCAP, DLEU2, DERA, H2AC11, QKI, IQGAP1, OR10H2, GHR, EPOR,
LYRM1, BNC2, CD247, GLP2R, LILRB3, EIF3M, EPS8, SH3BP5, NR2F6, SPACA9, CALM3, NEDD4L, SLC2A6, CASKIN2, HBB, B9D2, DPF2, NPBWR2, EDDM3B, CD81, PTPN22, AQP1, ETAA1, ACTB, ZNF132,
TCF12, LOC100287387, CACNG5, HSD17B11, PTPRC, ARHGEF3, EML3, CELF3, HNRNPA3, MYLK, PNMA2, CASP6, ACO2, ADAM11, NOTCH1, PNLIPRP2, ESR1, ST8SIA3, HSPH1, ALDH18A1, DPM2, AGO2, ABCB6, ATXN2L, NOX5,
CGGBP1, TMEM97, RHOV, CDH15, PTGDR, MAGEB2, C11orf71, FBL, APOB, CTBP1, RARB, ALDOB, ITGB5, DICER1, PSMB8, HIGD2A, ATP11A, NPY, CAPN1, PMPCA, CNMD, ESYT1, PACRG, BBX, PPID,
PPIL2, ERLIN1, CALU, SUV39H1, DNAH6, PMP22, ANKRD12, RENBP, CLN8, PKP3, HCG4B, TMEM258, FAM53C, CCL25, CRKL, TCP11L1, HLF, LOXL3, HADHA, ITGB3, RALGDS, DHRS12, PUDP, HIGD1B, OGFOD3,
ERGIC3, HNF4G, LOXL1, ATP5F1D, BTG3, NOX4, PHGDH, EP300, HSP90B1, CCDC25, CHRM5, BORA, ASMT, EDEM3, DBH, LSM14A, TOMM70, GRN, DNAJC6, CACNG4, NTRK2, MELK, SMC1A, CLDN8, CCDC92,
DYNC1LI1, ABAT, HSPG2, LAP3, AFAP1, ERAP1, ADH5, GAPDH, NKAPD1, MARS1, TLCD3A, CSTB, ASB4, PTPRF, MPC2, APEH, FLJ42627, CLN3, CYP4F11, HHEX, ATP5MJ, CDC14B, ANO2, BAG4, C11ORF48,
TANK, DSG2, CORO2B, FAM131B, DPT, CFH

Down-regulated or lower (119):
UBE2L6, ZRSR2, ZZEF1, AAGAB, SMNDC1, KCNK15, AMD1, CLINT1, TJP1, BLNK, CBLB, DTNA, GLRA2, ZNHIT1, APAF1, COPB2, MYL9, PLEKHH3, ERLIN2, DNAJB1, CTAG2, ABCD1, KIT, IPPK, HR44,
KCND2, WHRN, SLF2, ZNRF4, PLA2G2E, JADE2, ILRUN, ADI1, BCR, CSTF1, FAAP24, AURKA, ZPBP, CNOT4, ZYX, NUS1P3, ZNF839, ANXA2P3, GABRR2, FLJ20712, IL21R, CTNNA1, AGK, ACSL3, ALDH6A1,
AGGF1, AKAP10, BMP8B, PTPRK, RECK, NIBAN1, BLOC1S1, ZC2HC1C, CD80, KBTBD11, IFT122, IFRD2, MYBL2, VIPAS39, PAICS, ANAPC5, BTF3P11, OXCT1, ABHD2, FBXO11, DICER1, CASP2, ZNF84, KIF22, AKAP1,
APOE, CDC16, GALR3, ACOT7, ZMYM2, ZNF93, EFNA4, CCL22, CABIN1, BDH1, AFF1, ACSL5, EIF3K, CETN3, ASS1, HESX1, BAIAP3, SEC63, ACOX1, ZP2, GATA2, POLR1HASP, CDC14A, ATP8B2, BCAP29,
ELAVL1, DECR2, ZSCAN12, LSR, CSGALNACT2, ZNF783, CDKL3, ZSCAN16, AAK1, BAD, PTK2, SPTAN1, NPY6RP, IGSF3, FTSJ1, GRK3, CHST3, GINS2, BCAT1
